Set: Roll Shear Tether Sling GSE107981 1
Species: Homo sapiens
Database: Enrichr library RNAseq Automatic GEO Signatures Human
Study: GSE107981
Set type: genes differentially expressed between conditions of a GEO RNA-seq study

Up-regulated or higher (250):
CUX2, AK5, LRRC75A, CD79A, PDK1, SORCS3, RETREG1, DACH1, CD38, SEC14L2, IFNGR2, PLCL1, TTC34, CITED4, ADGRL1, OCRL, NPM3, KLHL13, PTGIR, KRT18, RAB43, TAF4B, SELL, B4GALT4, MAN1C1,
CA6, EIF3E, DSC1, RPS6KL1, LGMN, C19orf38, RFLNB, ZNF662, ZNF496, KRT2, TXNRD3, LL0XNC01-131B10.2, KBTBD11, CYP2J2, IL6ST, TXK, PMEPA1, SLC15A3, COL18A1, LAMC3, SOX12, MYB, ZNF516, GPR160, Z97634.3,
ATP6V0A1, ARHGAP32, NBEA, ARHGEF9, ZHX3, TMIE, FLNB, LY86, MANSC1, PDZD2, CD7, PDE7A, SMPD1, CARNS1, ALDH5A1, EIF3L, SPINT2, TBX6, METAP1D, ARRDC5, RAI2, PLXDC1, SREBF1, IRF8, RALGPS2,
BACH2, WHAMMP2, CIAPIN1, GNAI1, SLC22A23, KRT73, CCR12P, BCAS4, TERT, SH3RF3, ADGRA3, TNFRSF10D, ADD2, ABLIM1, HEMGN, TRPM5, SSTR3, PRKAR1B, PADI4, PDE3B, TTC28, SPEG, PCSK5, KLF7, ASIC1,
DACT1, C2orf81, PECAM1, CCR7, PRXL2A, PXYLP1, CTD-2666L21.1, HOOK1, PLAG1, GCK, CCDC106, SLC22A17, DENND5A, RECK, SNX9, SDK2, CACHD1, KRT74, TCEA3, KANSL1L, DDR1, FOXJ1, ST13, EFNA1, EPHB6,
BEND5, TGFBR2, DHX32, PRRT1, GNG8, TMEM25, PRAG1, FOXO1, SCML2, MPP2, GPRC5B, DUXAP1, RFX2, PLLP, ZFP28, ZNF204P, ZNF629, CNKSR2, GGT7, MMP28, ZBTB18, ZBED3, ITGA6, PLEKHH2, NME4,
DNTT, FBP1, SFMBT2, SCML1, PLEKHB1, RNF144A, ACSM3, NPAS2, NSMF, SLC16A10, KRT72, CHST2, CDK18, BCL11A, RAB30, OXNAD1, NET1, GSTM2, EDAR, EPHX2, HSF2, ACTN1, C11orf71, DLG4, LMO7,
AXIN2, RPS3A, KCNMB4, TNK1, BCL7A, TTC24, REG4, TLE2, XKRX, GP5, TRIM44, PITPNM2, GRIK5, SNN, FAM184A, KLHL29, RBM11, RBM20, KIAA1958, NUCB2, SPTBN1, GOLGA8M, ZNF711, TMIGD2, CHMP7,
PALS2, LEF1, RNF175, RP5-1187M17.10, PROSER2, APBB1, ANKRD36BP2, NRIP1, DMXL2, CERS6, GIPC3, ZNF135, NKD1, KLHL3, SATB1, RPS13, APBA2, SLC35D1, TRABD2A, MPP1, CELA1, GNA11, SSBP2, RP11-327P2.7, AIF1,
ADAMTS6, SERTAD2, SULT1B1, SCAI, MTA3, CEP41, IGF1R, LRRN3, UBE2E2, TKTL1, RAB3GAP1, ACSS2, EEF1G, PSD, RGS10, FAM169A, IMPDH2, FLT1, CD55, NOG, TCAF2P1, CR2, PTK2, ADAMTSL2, EPHA1

Down-regulated or lower (250):
CCR8 ZNF831 FBXL8 TNF CLDND1 CASK TOR4A ARPC5L NETO2 B3GNT9 GPR25 PDCD1 PLEKHN1 REEP5 YARS1 KLRB1 TSPAN5 FADS3 MATCAP1 APOL1 ECPAS CRIP1 KLF10 ARAP3 TAGLN2
ATP2B4 CDC42EP3 SSBP4 IL10RA ADAM15 MBOAT1 ERN1 ST8SIA1 GPR68 CD82 RHOC ACVR1 CCDC167 LRP8 SH3BP5 NQO2 ADHFE1 STOM PREX1 HLA-DQB1 FRMD4B MICAL2 VWA7 IL15RA DLG3
EAF1 ZSCAN9 SLFN11 GALNT10 PLCD1 MKI67 IQGAP2 COTL1 CXCR3 GPR183 SLC44A3 PFKP USP46 SLC25A53 POU4F1 SH3BGRL3 CXCR5 PLXNC1 FANCA RNF207 KLF8 AUTS2 RHOU GALNT8 ACOT9
TTYH2 GALM LPGAT1 ITGB1P1 PDIA6 LIMS1 RNF214 KCTD15 SLAMF1 TNFRSF4 PRDM8 TRADD LRFN4 ETV7 CCDC107 HNRNPA1P21 STK39 CCR6 NCALD EVA1B CENPM EHD4 GBP5 PPP1R16B AHNAK
PPP4R1 SEMA3G PCBD1 CSF1 ALCAM GLB1 NOD2 RORC IL26 IL15 S100A10 PSMB9 YWHAH ATP2B1 E2F2 GBP4 CLIC5 PHACTR2 CPNE7 GZMK HNRNPLL TNFSF14 ELOVL5 NPC1 RALGDS
RILPL2 CXCR6 UCK2 LTK AGFG2 NIPA1 DLGAP1 FXYD1 TIPARP SNTB2 TBXAS1 EPHA4 S100A4 MAF CAPN2 ZBP1 PDP1 PIEZO1 GNA15 ARHGAP35 LYAR S100A11 ACE SLC2A3 P2RX7
CGAS APOBR CDCA7 SMAD3 PPP1R15A CIMAP1B FOXP3 KCNQ3 HSF4 KANK3 PHLDB2 CREB3L2 SLC35D2 MYO5A KEAP1 ZC3H12D SP140 FAR2 NCF4 NIPAL2 ICA1 GPRIN3 IER5 SGPP2 DUSP1
KCNK5 ANXA2 TIFA RNF19B WSB2 TP53INP1 CASP1P2 TUBB4B TIGIT GSE1 NIBAN1 MCOLN2 MCF2L2 ATXN1 KLF11 KCNA2 SAP30 CCR4 ACOT7 RAB11FIP1 PRDM1 FBXO10 ZCCHC18 RYR1 NPDC1
ADAT1 IL2RB RNF149 ANTXR2 CYB561 UST ZFYVE28 ANXA4 AIM2 CHST11 IRF5 OGDH KLF6 MAP3K5 CCR2 AFDN ADAM19 CALHM2 TP53I13 OTOF CFLAR AC009950.1 DYRK1B GLIPR1 ACTN4
COMTD1 ADAM8 MEOX1 CLIC1 TBCB C1orf216 ZC3H12A IKZF3 PCYT1A SLCO3A1 CD99 BHLHE40 ITGB1 NEK6 OPTN SRGAP2 MPST OGFRL1 MXD4 SLC6A6 THEM5 CDYL2 DUSP5 TNFRSF1B CHST7
